# Down-regulated Genes In Pons Of ATXN3-KI HET Mice GSE117605

Organism: Homo sapiens
Source: Enrichr library HDSigDB Human 2021
Set type: gene signatures collected for Huntington's disease research
Resource: https://www.hdinhd.org/

Genes (1402):
SNAP91, G6PC3, LNPEP, NPAT, NDUFA12, GRAPL, GPR75, LSM2, FGF10, PALMD, PCDHB10, FOXC1, SPTBN1, SLURP1, WNK1, TET2, SEC24B, SEMA6A, MRPS24, VCAN, R3HDM2, OR52W1, TIRAP, UBA52, ATXN2,
REV1, HLX, FYB2, PSG8, KLF4, ALAS2, KCNH5, ZBED6, SHPRH, ZNF267, TCF7, SMC3, GABRG3, NEUROD2, RRAS, GRIN2B, ABCB1, CARMIL1, CD72, RYR1, FOXP1, METTL23, E2F8, ATP11C, TFAP2A,
HSPB1, MMS22L, CPA6, AKAP9, HOXA5, APPL2, S100A6, EXOC6, CCDC28B, NMUR2, IGSF9B, GRIK2, ZNF169, SH3BGRL3, GOLGB1, EBF1, NXPE2, GINS2, RASA2, ZNF429, IFITM1, ZFHX4, PTPN22, THOC7, AKAP10,
ELOB, ITGA1, DCDC2B, ATP5PD, TSR3, LRRIQ1, CENPU, ZNF490, NDUFAB1, CDK12, CD300LF, APOC1, NLGN1, CCDC18, APRT, WFDC1, MICALL2, LRTM1, PEAK1, VEZF1, ADGRF5, HRCT1, SPDYA, DLX6, DCTPP1,
TRMT1L, NAALAD2, TMEM160, ANKRD34B, FBXO4, TM6SF2, IQSEC1, H1-3, PCBD2, SPATA31D1, SEC24A, LRRC19, NCAM1, CPEB2, CRAT, SIGLEC1, ISCU, PTPRQ, ZEB1, GPC6, CAPS2, ADGRE5, PLPP3, ARHGAP21, SLC7A15P,
PCDHA7, PLCB4, LEO1, LEF1, H2BC21, ZNF99, LPP, PPP1R17, SMARCA1, OCSTAMP, HELB, DDT, ZNF382, PNPLA2, CENPV, CNTRL, BSN, ALG3, DMRTC1, GCNT7, IFT70A, PSG6, BICD1, POLR1G, SVEP1,
ATP13A5, AJAP1, NDUFV3, WASL, SMAP1, CALR4P, LRRC7, DTNB, SP140, ZNF865, TRPC6, AQP11, GNAS, UBE3D, KLF5, NAA38, QSER1, H2BC8, CR2, PSG7, HOXB5, ZNF280C, H2AC8, LTBP2, ZNF804A,
SEPTIN1, CEP290, HIF3A, KANSL1L, SIGLEC6, RPGRIP1, PTGES3L, SH2B3, ACOT13, CYYR1, FOXD1, CREBBP, RARA, BAMBI, POLQ, GPR82, SP140L, POM121B, LRP1B, RBM14-RBM4, ZNF287, ARHGEF33, EFNA2, IDO2, ZNF407,
SGCD, NFIX, YPEL3, ZNF784, SRCAP, KMT2A, GIN1, TSPEAR, CALB1, GPR183, MAML2, KMT2E, CCSER1, DMRT3, CENATAC, DNAJC24, PCDHA8, PCBP3, SELENOF, PTCHD1, PDZD9, ACOT1, BMI1, YIF1B, IDUA,
PWWP2A, DGKA, COMMD3-BMI1, AKIRIN2, DDI1, ZNF493, NDNF, PRDM5, UBC, CEP295NL, NCAPH, BRCA2, CDCA2, DCDC2C, XKRX, ZNF235, SCMH1, METTL21C, CEP295, RAD54L, LRRC17, DCST1, PDGFA, HOXB6, RIC8B,
SSC5D, RNF111, TG, NDUFB8, PDE8A, UBB, NR4A2, CARD11, FOXJ3, EP400, TRIOBP, HS6ST3, HSD3B1, UNC80, CHIC1, CCDC15, ERFE, HOXB7, GLIS1, CEP162, APBB2, SLC35F4, FOXQ1, EPYC, IL11RA,
UQCR10, POU4F1, HS3ST3B1, ZNF746, RAB7B, CD209, RPP40, BOD1L1, VSTM4, UPF2, DUOXA1, KCNG1, LAMA4, TMEM254, SHLD2, EGR3, PTTG3P, ATG10, TET1, PIBF1, CMTM5, PRR15L, HELZ, AMD1, NFIA,
HSPB7, SASS6, ANKRD12, TZMP1, PACC1, PALM2AKAP2, TMA7B, METTL27, GPR171, ATP5IF1, CA4, GATAD2B, P4HA3, ERBB4, FSTL4, DDTL, TGFA, RTL8A, GABRA6, METTL21EP, CSNK2A2IP, DMXL2, NCOR1, SLCO1B7, IQCK,
MAGI2, XPA, SMAD4, TFG, PCDHB6, ONECUT1, MTFR2, RIMS2, FLI1, PTCHD4, APEX2, ANKDD1B, POLR2I, ZNF600, LAMP2, TEAD4, PYY3, BEX1, GDF10, ZBTB20, BRI3, CREB5, GYPE, R3HDM1, SNAPC3,
CD79A, HES3, FAT2, UIMC1, ZNF580, BRWD3, SERPINA10, OPRM1, FAM186A, SLC26A3, SHISA7, VAX2, FAM186B, TAOK1, ACTB, CREB3L1, PEMT, TRMT112, COPS9, RPS20, HDAC9, STX19, RPUSD1, MYO16, TRPM6,
PABPC1L, P2RY12, GAMT, TEK, IL18BP, PRDM7, COMTD1, EPX, FXYD2, CCDC74B, SPATA7, ARFGEF3, EMCN, NCOA1, VKORC1, RPS19BP1, NMRK1, NAV2, SEC11C, SIMC1, TKTL2, SCML2, CDH3, DYNLRB1, CEACAM21,
PROSER1, MYL9, BLOC1S4, GFY, CALD1, FAM177A1, KIAA1549L, LMO2, ADAMTS6, HIPK2, NEXN, CAAP1, NRG1, SLC22A8, HGS, CRAMP1, MAPK6, TOMM6, SSH2, IGF2BP3, AXIN2, SYNE2, RP9, ZNF609, YBX3,
ACD, TIPARP, RBM4, NFKBID, ADGRE2, UBE2E1, MUC6, YLPM1, POGZ, SLC5A12, NCOA6, PPARGC1B, ZFP14, OVOL1, FZD3, IFT43, RTCA, CFAP46, PSMA2, DHTKD1, MORC2, PCDHB5, NAT8, PRDM8, ALG11,
MGA, COX8A, PIK3C2A, CMYA5, ZNF800, XKR6, MFAP3, KCNA2, CEACAM5, FAM135A, OPN4, CAT, PTRHD1, ZNF347, RFX7, RAB4A, TTC9B, BMP7, ALKBH6, PP2D1, ARPP21, CPA4, PDE6H, ATF2, TACR1,
PCDHB7, PRPF40A, ZNF652, LAMTOR3, IRS1, SAP30L, ITPR1, PDE3A, H2BC6, CD33, TEX15, CTXN3, PRXL2A, ONECUT3, CCDC74A, TMEM35B, MT-ND5, PCDH11Y, CYSTM1, ANGPT4, ZKSCAN3, ERC1, RPL14, ZNF90, STAP2,
SORBS2, HOXB4, NOSTRIN, RAB5IF, PCLO, KLF6, PCDH11X, QRICH1, FHL2, AGPAT2, TM4SF20, HMCN1, NEUROD1, IFITM2, MRPL30, UTP14A, SOX12, CEBPD, FTH1, RUNX2, CORIN, CST3, SRGAP1, MTCL2, ZBTB6,
PLN, IL33, SAG, SLCO1B1, NEFH, PPARGC1A, BPTF, UBN2, EPHX4, RPL4, CEACAM1, TRPV3, COX6A1, ARHGEF18, IDH3G, GIGYF2, SLAIN1, TBX6, FBXL16, WBP1, ERCC1, CECR2, REL, PLEKHA5, VPS13C,
SLCO1B3, RASL11A, RAB5A, IQCJ, MYH11, KCNJ16, RUNX1T1, AFF2, DCAKD, VPS37A, ZNF333, SNED1, NFAT5, NR4A1, TAF9, GCM1, FOXN3, FBRSL1, ADNP, NUP98, CCL13, PPIC, ZIC5, DCLRE1C, CLTC,
HOXC5, HSD3B2, LXN, H2AC20, MMP13, ZNF804B, H1-4, NPAS2, CLDN8, ZNF112, ATAD2, SHC3, LYRM1, PCNT, H3C15, ZNF511, TMEM150A, CSMD2, PAPOLB, SERPINB1, FAM193A, NCAPG, SHANK1, MT-ND2, GPRIN3,
H2AC4, CBLL1, IGFBP7, RPL10A, DLX3, GSTA2, PCP2, NAT8B, ANKHD1, IER5L, CCDC59, EXPH5, SLC6A20, NDUFAF4, CARTPT, HCN1, HHEX, TMA7, PCLAF, MMP16, SLC38A6, RTN4R, DALRD3, H2AC19, TCP11L1,
WDR44, PYY, SH3PXD2B, CNOT3, TLCD2, CHN2, ADH1C, SHROOM4, MORN2, PF4V1, GAL, CISD3, PTPRB, SETD2, INKA1, TP53BP2, RBM38, MARCHF4, IL2, SS18L2, STAG1, SEMA5A, RGS19, CFP, CDR1,
TOX2, TMEM150B, ZFP2, PRR16, HIVEP1, ZNF880, GNAT1, IL36G, NDUFS8, CAVIN4, ZMAT1, HERPUD2, NTM, ZNF644, BNC2, SACK1D, DPYSL2, CRYAB, OTOS, SNTG1, ADGRL4, CD28, MEST, TEX47, OSMR,
FANCM, MAGEB16, CFAP126, MYH7, CENPF, GSTA3, CEACAM7, SI, RPL18A, ARID1A, HIGD1B, POM121, IL16, MYLK4, TENM4, SYCP2, LGALS9B, PSG1, OIP5, PAX8, ELOF1, CD248, PHF6, KIF24, CCK,
ZNF281, CHERP, CCDC66, BASP1, ZFHX3, ZNF878, NPAS4, CYB5R2, PTGDS, DDX3Y, ATAT1, NAB1, PMS1, ZNF708, NPTX1, CNTLN, ZNF488, DMD, MRPL54, TRIM59, DAP, MAP3K8, PCDHB9, CORO6, ANKEF1,
LRRC75A, CTNNA3, SYNE1, EZHIP, MMACHC, KLF12, ZXDC, NUFIP2, SERTM2, STARD6, FIGN, SRM, ZNF729, PCDHB13, NRXN1, SELP, SLC60A2, NBEAL1, FILIP1L, KIN, GNAI2, CHD7, MYLK, ZCRB1, RBM33,
KNL1, PTPRM, WIPF3, CHCHD10, ELAVL4, MCMBP, LENG9, VSIG8, WDCP, NBEA, PDE6G, KCNH7, CAMK2N2, ZNF608, ANKIB1, NPAS3, EVI2B, FAM135B, GABBR2, TASL, ZNF718, CFAP300, ZNF711, LRBA, ARL8B,
RGS1, GP1BB, ACTA2, RANBP9, RPRD2, H2AC18, H2BC11, PARP2, ASH1L, ADH1A, ARHGAP6, GSDMA, CDKL5, ARG2, PPBP, KMT5A, USF3, LRCH3, FAM50A, HTR2B, FAM89B, CEP112, SATB2, CCDC141, CATSPERZ,
EP300, CNTN4, MBD5, TREX1, PRICKLE4, MAT2A, GABRR2, ASXL3, MTX1, ITGBL1, FAM178B, ATP8A2, PHF14, PAIP2, TMSB10, TRPC5, NCOR2, HSPB6, CEP85L, SNX3, RGS5, PCDHA6, F8, ASXL2, TSPAN18,
NEB, ABI3BP, EPB41L5, NDUFAF6, BLOC1S1, DARS1, GSTP1, USP2, MS4A4E, MMRN2, ROBO4, PLEKHN1, IFITM10, BMP2K, UNC5C, ANGPTL3, CXCR2, NTSR2, ERBIN, RPL21, ETAA1, NKAIN3, MS4A4A, MCC, CBR1,
HIF1A, DENND1B, IRAK1BP1, USH2A, ICAM2, TUBGCP2, CBL, PPP1R1A, SYT10, ADGRL3, MT-ND4L, VEGFB, TMEM258, NEDD9, GYPB, FREM3, ALMS1, ZNF595, MAST4, C2CD4D, GUCY1A2, FAT4, COX6C, PCDHA9, COCH,
KCNIP3, HMGA1, PCDH12, CBLN3, DIAPH3, GNG3, FBN2, PCDH9, GYPA, BICRA, CCDC171, RTP3, RPL19, ONECUT2, FDX2, GADD45GIP1, GRAP, SLITRK3, NIPBL, ZNF732, PITPNB, MPIG6B, CDKAL1, PTTG2, ANKRD29,
SOX7, KTN1, SP2, FAM228B, RTL1, TBCK, PGLYRP1, NSMCE4A, GPR88, CCL27, XRCC3, SNAI2, ZNF726, ANKHD1-EIF4EBP3, FER, NUP43, PENK, GPR151, GLCCI1, ZNF526, LGALS9C, CMAHP, WWTR1, PARD3B, PRKDC,
ARGLU1, CFAP69, DZIP1, MKI67, EXOC4, TRIM40, F2RL2, VPS25, CDK2AP2, ARID2, CCDC121, MBNL1, PRR36, ZNF208, ZNRF3, LCA5L, FAM221B, RASGEF1B, CD24, PYHIN1, ERC2, TYMS, ATP10A, CSMD3, PLP1,
CENPX, BLM, UTP14C, ZMIZ1, ENG, VPS13B, RIF1, OSCAR, REEP6, ATAD2B, MPC2, HACD1, PLEC, UQCRB, TAGLN2, TEDDM1, ZNF136, GSTA1, DMRTB1, RREB1, PCGF6, GRN, PSMG4, PCDHGB8P, LRRC58,
ZFAND5, NFKBIB, LBHD1, CATSPERE, CEP20, GPX3, PLA2R1, SIGLECL1, LY6G6E, NRXN3, MMRN1, ZNF248, GRK1, TMEM108, WDR89, GJA1, DMRTC1B, HBA2, GNG5, MRTFB, INO80D, FOXF2, SELPLG, CBLL2, MPP4,
PRELID1, CNOT4, HECW1, LRRC39, LST1, KIF15, SCAND1, MAMLD1, SLC29A3, RTL8B, ZFP37, ZNF728, AGBL1, PXK, FBXL22, TXLNG, CFAP47, S100A11, SPTA1, C1QL1, PF4, LGALS9, PDE6A, NASP, CEACAM6,
GRIN2A, TAC3, FGD4, DNTTIP2, GSTA5, RAMP2, PHF21B, BAZ1A, CEP350, ZNF592, MT-ND6, PSG9, FAR2, PTPRD, PCDHB11, POU3F2, HMGCS1, LSM7, MMAA, SCG5, QKI, IGFLR1, FN1, CCNB1, EFNA1,
RAD50, ABHD14A, PPP3R2, NRG3, NFATC3, GOLM2, ELK4, HES7, HSD17B2, PRDM9, H3C14, ANKRD17, NPY, KCNB2, SCN8A, BDP1, ERI1, NTSR1, GAB3, SIGLEC24P, PLAGL1, ATG12, DCP1A, GAS2L3, CD300LD,
SCAPER, ELF2, FEM1A, EPHA6, PCDHGA10, ZDHHC22, MALSU1, ADAMTS3, EIF5B, ESRP1, TP63, NDST3, ZNF362, CNKSR2, MNDA, TNS2, ATRX, H2BC5, ACER2, HPGD, AOC3, GABRB1, TRNP1, PODXL, CDCA4,
NDST4, ENTR1, CCNK, LY96, GRPR, KLF2, NF1, SLC35A1, HNF1B, USP50, IFITM3, GNG5B, ESYT2, MED26, CXCR1, SH3RF3, ADH1B, CNTNAP2, NUP214, HAS2, NAV1, ACOT2, PMP22, MARCHF11, BMPR2,
TANC2, ATN1, ZGRF1, HYPK, DEPDC1B, CAPZB, SYN1, KLHL10, CCL11, CRTAM, SLC8A1, RPL27, OR51E1, CNTN5, SRGN, CACNG3, SPATA31F3, NFKBIA, MINAR1, TBC1D19, MLIP, EPAS1, POLR2A, PCDHB12, SFRP5,
PCDHGA7, KLHL17, PDS5A, ZDHHC21, TMEM60, NOTUM, RPS27L, LYSMD2, CDK6, MT-CYB, IL18, ZNF274, FA2H, CEP72, PCDHGB1, EIF3K, MAP3K7CL, DCBLD2, FAT3, THPO, DCTD, RNF180, STK32A, GLIS3, POLR2C,
FMN1, SPACA6, BARHL2, EXO1, RAD52, SETDB2, TRIM6, HTR5A, EVA1B, TRAM2, HCFC1R1, ORC6, ANO3, CENPE, EFCAB5, ATR, ZNF107, TENT2, NDUFC1, CREG1, ABRA, GNAZ, IL15RA, IL20RB, HMX2,
PSG3, TOX, CCND3, SLC26A1, SAP25, ZBED3, SYN3, IFT70B, DST, SOX18, TBC1D8, AKAP5, RPL28, ZNF91, MUCL3, LIN54, LGR5, HTR2A, CARD19, DNAH11, SLC35G2, CCDC169, CAMK4, N4BP2L2, TRA2A,
MCIDAS, PIK3R5, MRPL34, TSHZ2, ZFR, LACTBL1, PTTG1, CCDC183, ZKSCAN4, SP100, BCL2L15, GLTP, PAPOLA, SMTN, IL12A, DHDH, SLCO6A1, BAZ2B, NCKAP5, BEX2, ZNF160, DYNLL1, PCM1, LINGO2, CACNA1F,
OR10AD1, ASTE1, TTN, CPEB4, LTBP1, SLC19A3, GCHFR, KLF3, HS3ST3A1, EPB41L4B, RALGAPA1, CAMTA1, PPA2, FUT9, ZKSCAN1, ZNF182, MTRFR, ZNF418, EGR1, ZDBF2, RDH5, NDST2, TM2D1, H2BC13, LCOR,
CSMD1, FXYD5, UNC13D, PRRC2C, FASLG, CORO1B, COX7C, CCER2, RBIS, PRIMA1, POM121C, CD93, DLL4, SH2D3C, ETHE1, MRPS2, BOLA3, DCXR, NETO2, CLOCK, ALAS1, H2BC7, ADAMTS12, GPR139, RORB,
PDE5A, DEXI, JMJD1C, ZNF665, PCF11, STK10, ZNF716, HBA1, MRPS15, PLAC9, CRIPT, GNG13, EGR2, BHLHA15, PAX2, ASCC3, CCL8, CD180, FLT1, H2BC10, TLCD3A, LCP2, CDH12, STRN3, GPR4,
KRTCAP2, ZC3H6, OSGEPL1, CES2, SWT1, NRK, REV3L, RAPH1, MDGA2, ZNF292, ABCC2, IRAK3, MYOCD, WHAMM, KMT2C, DDX3X, RESF1, GPR63, SFR1, THOC2, ABCC9, XKR4, SAP130, DGKH, CBFA2T3,
FAM227B, WFIKKN1, RPL37, GLI3, OLIG2, BTBD16, ZNF398, PSG4, LSM1, GPS2, HIVEP3, SHANK2, ZMYM2, H2BC4, HYKK, STK3, MAP1B, CD68, ASAP2, GDE1, ANKRD34C, PRL, RERE, SLC13A1, UBALD1,
ARID5B, HPCAL1, PABPC5, TIMM8B, POU6F2, SELENOM, PDAP1, RTL8C, ZNF750, ZNF117, MT-CO2, EFCAB15P, C5AR1, RBM14, PHYKPL, CSNK2B, PCDHB8, NDUFS7, H3C13, DNAJC4, UQCRQ, SPATA9, DCC, RRBP1, CYP24A1,
APC, SMPX

Study: GSE117605
